Organism: Mus musculus (genes given as human orthologs)
Source: ChEA3 benchmark signatures
Content: genes that go down after a single transcription factor is knocked out, knocked down or overexpressed (GEO study)

Genes (320):
A2M, AARD, ABITRAM, ACCSL, ACP6, ACTA1, ACTA2, ACTC1, ACTN3, ADAP1, ADGRA2, ADGRE5, AK2, AK4, ALG10B, ANAPC5, ANKRD45, ANXA10, AOAH, AP3M1, APOBEC2, AQP3, ARHGEF26, ARL15, ARMCX1,
ARPC5, ATXN3, BCHE, BEX3, BROX, C2CD5, CALCOCO2, CATIP, CAV1, CBX3, CCDC125, CCDC127, CCDC15, CCDC3, CCND2, CCNE2, CD37, CDC42EP3, CEACAM1, CENPL, CEP43, CERT1, CGGBP1, CHMP1B, CHMP3,
CHST10, CIRSR, CLGN, CNN1, CNPY1, CNTFR, COBL, COMMD10, COQ3, COQ7, CORO2B, CRCT1, CRIP2, CRISP1, CRYGD, CSN3, CYBB, CYP7B1, CYYR1, DBT, DCBLD1, DCP2, DDC, DDX47, DIMT1,
DNAJC6, DNAJC8, DNER, DPP4, DR1, DUSP21, EDN1, EEF1AKMT2, EFEMP1, EFHD1, EID1, EIF2AK1, EPHX3, ESRRB, ETFRF1, F3, FABP3, FAM171B, FANCD2, FANCM, FKBP10, FRMD4A, FZD5, GABBR1, GALNT14,
GALNT4, GANC, GCA, GGPS1, GJB4, GLI2, GLOD5, GNAT1, GPALPP1, GPR137B, GPR21, GPR83, GRIA3, GSTA3, HAL, HAP1, HHIP, HOXC12, HSD17B4, IDH3B, IFT74, IGSF21, IL15, INHBB, INSYN2B,
ISLR2, ITGA1, ITGA9, ITPRID2, JAM2, KAT2B, KBTBD7, KDELR3, KIF18A, KIT, KLF12, KLF4, KRR1, KRT19, KRTDAP, LARP7, LCLAT1, LDOC1, LIX1, LONRF1, LONRF2, LRRC15, LRRC34, MAGT1, MANBA,
MC5R, MCC, MED21, MEP1B, MFSD12, MGAT4C, MGRN1, MICAL1, MIR380, MIR466, MOB4, MOBP, MRAS, MRPS25, MSRB1, MUC3A, MX2, MYD88, MYL11, MYL7, MYL9, MYPN, MYRF, NABP1, NAPSA,
NCOA3, NECAB1, NINL, NKAIN4, NME4, NNAT, NR0B1, NR5A2, NT5E, NTN1, NUAK1, OAZ2, OSBPL8, P4HA3, PALM2AKAP2, PARM1, PAX8, PCSK1N, PDK1, PEF1, PGA5, PHF19, PHF6, PLA2G4E, PLAC8,
PLAU, PLCE1, PLEKHH1, PMP22, POLB, POLI, PORCN, PPBP, PPM1F, PPP1R21, PPP4R2, PPP6C, PRAMEF8, PRDM14, PRELID2, PRKCH, PRMT8, PRND, PTPN4, PTPRZ1, PWWP3B, RAB27A, RAB6B, RAC1, RAC3,
RAD1, RANBP6, RBBP6, RBMX, RIPK3, RMDN2, RND3, RNF39, RPL22L1, RPS6KA3, RRAGB, RRAGD, RRAS, RSPH4A, SAMD9L, SAMM50, SCARB2, SCMH1, SCN3A, SCN3B, SENP3, SEPTIN1, SFRP1, SFXN3, SGCZ,
SGK2, SHISA7, SIRT1, SKAP2, SLC15A1, SLC25A20, SLC36A1, SLC36A4, SLC39A11, SLC47A1, SLC52A3, SLC6A1, SMYD1, SNORD61, SP110, SPATS1, SPRR1A, ST8SIA1, ST8SIA6, STAT4, STMN3, SULT6B1, SYCP3, TAGLN, TBX3,
TC2N, TENM4, TET2, TGDS, TGFB1I1, TGFB2, TGFBI, TGM2, THBS1, THOC2, TICRR, TIMP3, TLE5, TMEM106A, TMEM64, TMPRSS11D, TMPRSS12, TNFSF13, TPM2, TRIP13, TRMT13, TRPS1, TSPAN2, TSPAN6, TSR2,
TSTD3P, UBE2Q2, UBTD2, UFC1, UPP1, USP51, UTP3, VAT1, VEGFA, VNN1, VPS4A, VPS54, VSNL1, WDR44, WDR47, ZC3H12A, ZCCHC10, ZFP2, ZIC2, ZNG1A

Experiment: NCOA3 KD MOUSE GSE50017 CREEDSID GENE 1711 DOWN
